# NB-598

Organism: Homo sapiens
Source: Enrichr library Proteomics Drug Atlas 2023
Set type: proteins whose abundance changes after treatment with a compound
Resource: https://www.nature.com/articles/s41587-022-01539-0

Up-regulated or higher (149):
ABHD2 ABHD3 ADGRG1 AKAP12 ALG6 AMOTL1 ANK2 AP1S2 APOB B2M BACH2 BAIAP3 BLOC1S2 CBR1 CCDC110 CCDC150 CCDC57 CHCHD6 COL17A1 COL1A1 COL7A1 COPS7A CPA4 CRADD CST6
CYP51A1 DHCR24 DHCR7 DHDDS DIPK1A DNAH6 DNAJB5 DPYSL2 DYRK2 ELOC FBRSL1 FCHO1 FDFT1 FDPS FGFBP1 FKBP1A FKBP2 FLCN FXN GAS6 GPT2 GREB1 HAPLN3 HERPUD1 HMGCR
HMGCS1 HSD17B7 IDH3G IDI1 KCTD2 KCTD20 KIFC3 KLF4 KLHL18 KLK6 KLK7 KMT2B LAMC2 LIMCH1 LTBP1 MACF1 MCL1 MEAK7 MEGF6 MICAL2 MRPL55 MSMO1 MVK MYRF NAF1
NAGK NCLN NDUFA6 NFYA NHSL1 NLRC3 NOMO1 NOMO2 NPHP3 NUDT14 ODF2L ORMDL1 OSER1 PBX3 PCSK9 PFKFB1 PIP PLIN2 PNPO POF1B PRDX4 PRKACB PROS1 PTPDC1 RAB11FIP4
RBM3 RHBDF1 RNF145 RWDD2A S100A14 S100A2 SAYSD1 SBSN SC5D SCD SCNN1A SEL1L3 SELENOI SLC35E1 SLC38A2 SLC3A2 SLC41A1 SLC7A6 SMAD3 SMARCD3 SMURF2 SNRPD1 SNX19 SPIRE1 SQLE
SREBF2 STC2 SUMO1 SYN2 SYNE4 TEN1 TENT5A TINAGL1 TMBIM6 TMEM231 TMEM263 TMEM41B TMEM64 TRIM29 TYMP UBE2E2 VCAN WWC3 XDH ZBTB17 ZC3H6 ZG16B ZNF320 ZNF362

Down-regulated or lower (144):
ABAT, ABCA3, ADCK1, AFG1L, AKR1C3, ANAPC16, ANKRD13B, ANKRD13D, ATP7B, BAIAP2, BANF1, BORCS5, BORCS6, BPTF, BTBD7, BTG3, CALU, CAND2, CCDC9B, CCHCR1, CDKAL1, CEP104, CEP70, CGRRF1, CLCN6,
CLTA, COA4, COA5, COMMD9, COX6B1, CPN1, DEDD, DIABLO, DISP1, DOHH, DOP1A, DUS4L, DYNC2LI1, ECM1, EHF, EIF4EBP2, ENOX2, FAM120C, FANCL, FAR2, FBXL15, FBXW2, GNB5, GTF2A1, HAUS7,
HINFP, IL10RB, INPP5E, ISL2, ITGB1, KLHL17, LAMA3, LMF1, LMLN, LMO4, MAST1, MCFD2, MED29, METTL4, MFAP3L, MFSD8, MIMS2, MINDY4, MRPL12, MTF1, MYCBP, NOL3, NR4A1, PACSIN1, PARD6A,
PHLDA3, PITX1, POLE4, POLR2I, POLR2J, POLR2M, POMP, PRDM2, PRKCG, PRKD1, PTMA, PTPRB, PXMP4, RARA, RBL2, RIBC2, RNASEL, RPE, RPGR, SBNO2, SF3B4, SLC25A21, SLC43A2, SNRPF, SOCS2,
SORL1, SORT1, SRD5A3, SUPT7L, TAF9B, TBC1D16, TBC1D32, TIMM9, TLE5, TMEM131L, TMEM63B, TOR1AIP2, TOR4A, TRAIP, TREX1, TRIAP1, TRIM68, TSPAN14, TSPAN31, TSPAN5, TSTD1, UBE2B, UBQLN1, ULK1, UNC13C,
WNT10B, ZBTB3, ZBTB46, ZBTB8A, ZCCHC10, ZHX3, ZNF12, ZNF124, ZNF169, ZNF319, ZNF33A, ZNF623, ZNF624, ZNF652, ZNF76, ZNF791, ZNF799, ZSCAN29, ZSCAN31
